Set: RARRES1
Species: Homo sapiens
Database: Harmonizome dataset LINCS L1000 CMAP CRISPR Knockout Consensus Signatures
Link: https://ncbi.nlm.nih.gov/gene/5918
Set type: gene perturbation
Association: gene-gene associations by differential expression of gene A following perturbation of gene B
Measurement: gene expression by L1000 assay

Increased expression (249):
HSPA1A, CHAC1, MAP4K4, AMIGO2, TFPI2, PCNA, CRYAB, DDIT3, NNMT, XIC, REG1A, ASS1, GNG11, CDKN1A, PLAAT3, CDC42, HSPB8, NVL, MS4A3, SST, ASNS, STC2, EZR, ATF3, MIR22HG,
NR4A2, SCGB1D2, TGFBI, SLC12A2, SCGB2A1, CXCL8, EVI2A, EGR1, SOX9, HOXD1, AKR1B1, AREG, CITED2, CLC, MLPH, TPD52L1, AGR2, SLC25A46, BASP1, GADD45A, SULT1C2, SUPV3L1, UFD1, CKS2, CA2,
H2BC5, CRABP1, NPC1, CHMP4A, RHOB, TXNDC9, ABCC4, CD22, RIT1, ADIRF, ELANE, DCT, CRIP1, PFKFB3, GULP1, GATA6, VEGFA, MALL, RRAGC, H1-2, IFIT1, PLIN2, ALOX5AP, HSPB1, PLEKHM1,
PLK2, CHIC2, TOX3, TRIB3, GOLT1B, RIN2, HSPA6, AK1, VAMP8, DNAJB6, TOB1, CD79B, BTG3, CA12, SCGB2A2, H2BC12, CPB1, FOLR1, RGS16, ACLY, DEPTOR, MAP1LC3B, SCD5, SLC2A3, RFTN1,
SIK1, IFRD1, CREM, IFI6, PRG2, VCAM1, MMD, RHOBTB1, SARS1, ABCC3, IL7R, ELOB, SQSTM1, AP1G1, NRG1, DNALI1, ORMDL2, NAV3, ENC1, ANXA3, H2BC9, RAB13, SAMSN1, COL11A1, NMU,
NR4A1, TPSAB1, BICC1, COA3, SLC2A6, GPRC5A, EREG, GAB2, MMP3, ARL4A, MAP7, JUP, SLC3A1, PAX5, CNIH4, P3H2, ALDH7A1, ZG16, CCNG2, GALNT14, OPHN1, CYB5R1, USP3, SLC30A1, MRPL18,
RPS27L, KLHL24, GALC, ATP9A, NOP10, PLPP2, FA2H, ATP2B1, PTP4A1, EDN1, SIGLEC15, BIRC3, PFDN5, QPRT, GUSBP3, WTAP, UBE2B, TM4SF1, OGFRL1, LYRM4, PCK1, WWC1, TUFT1, PSMA6, SLC7A11,
TRAPPC2L, ZC3H12A, C21orf91, LGALS8, IDI1, RND3, NFE2L2, DEFA4, HSPA5, KLK6, CLEC2B, ELL2, MVP, NDRG1, GABRE, NEU1, TBX3, ITGAV, P4HA2, ISG15, ST6GALNAC2, SNRPG, VEGFC, PRKAG2, ATP6V0E1,
ZC3HAV1, IRX5, SLC38A2, STX3, RGS2, TOX4, ARHGEF28, AUTS2, SLC3A2, IER5, HOXD3, IFIT3, CST6, DNAJB1, KRT81, BAMBI, TFF3, TMSB15A, TIMM8B, PLA1A, CTSA, SPINK4, RAB9A, HOXB7, BTF3P11,
SGK1, ARNT2, EPX, HMOX1, EXT1, SNAP29, S100A10, CD69, MRPL40, ARG1, TGFB2, CEACAM8, SEMA6A, KLK5, TBCC, CEBPG, UXT, CDH11, UBR4, IRS2, PLCB4, CTSG, KLK7, FTH1

Decreased expression (250):
RPS4Y1, GAS1, RARRES1, XPO7, NRN1, C2CD5, ASPN, TBC1D31, CPVL, SPARC, SPARCL1, KRT5, GABRP, CADPS2, SELENOP, SFRP1, SUB1, SRPX, PLN, FAM3C, POSTN, COL3A1, IQGAP2, SCGB1A1, EIF1AY,
ELK3, ADCY3, SPRED2, ATP1A1, MPZL2, KDM5D, PROM1, MGP, GLG1, TGFBR3, ALDH1A2, TMT1A, IGF2BP3, IFRD2, SERPINF1, C1R, FOXN3, FABP7, ACTG2, GNAQ, MYH11, CD99, KANK2, MS4A4A, C1RL,
ICMT, SORL1, TNS1, ST6GAL1, PEG3, GPC3, CALB1, DMD, PCP4, PIP5K1B, FMO2, LPP, PRMT1, C7, FGG, NR2F2, SMTN, CXCL9, ACTA2, MYH10, LRRFIP1, FAM120A, ELP1, CEP68, CXCL12,
EPHB4, UBE2S, LMNB2, GGH, HSD11B1, GZMB, PLTP, ACP6, KRT19, PDGFRL, ESD, CBR3, BGN, CD93, PTGIS, ANP32E, ACSL5, CCNA2, AGPAT5, OGN, ASAP2, PRUNE2, DGKZ, HNRNPA3, A2M,
TNKS, MEIS1, GMDS, SOBP, BMAL2, HLA-B, VWA8, LYZ, GLUL, DCXR, DLK1, HCLS1, SORBS1, VWF, MMP12, FKBP1B, FHL1, THOC2, PPP1CB, ZNF185, DCN, AKAP7, NCOA1, FLOT2, UBE3C,
ALDH1A1, PBX1, TSPAN7, DPYD, PTGER4, CDCA4, IGF1, SIRT3, PDLIM2, SH2D2A, NLGN4X, RNF130, RPIA, HLA-DQA1, ACAP2, PRMT2, BACE2, NDRG2, SORBS3, KRT15, PCSK1N, VSNL1, MPHOSPH9, SNX1, CAPN6,
UNG, FRY, AKAP1, USP13, GAMT, CCDC47, ACAA1, LAIR1, MCOLN1, ALDH1A3, PIPOX, CHRDL1, BIRC5, VPS13C, SUCLA2, NT5DC2, CHD1L, NUCKS1, DPT, SLC6A14, EPAS1, SACS, SIPA1L1, BTBD2, IPO5,
STK10, CSDE1, FOXM1, TFDP1, TP63, UAP1, CD53, HIPK1, YES1, SELL, MEN1, PLD3, MPP1, MYO5C, CP, ZC3H13, EIF5A, ZBTB16, MAGEA3, NID1, AOC3, LDB2, NCK1, DEAF1, SPRY1,
CAD, CD302, FBLN2, GATM, SMARCD2, ATP5F1D, ABHD2, ZNF512B, COL4A6, RBM38, EIF4G1, CD38, SNCA, MAGEA12, LIG1, CCL18, PRKDC, COL15A1, RFC3, SNAP25, MEOX2, COL1A2, LMO2, AKT1, CLSTN1,
PWP1, FASN, LAMA2, TMEM255A, PTPRZ1, AKR7A2, NOVA1, TBC1D9B, MYBL2, ATP2A2, GTPBP8, CELF2, CRYBG1, HLA-DPA1, SYNE2, ANPEP, YBX3, CTDSPL, GCH1, MREG, AQP1, CILP, SLC39A14, VCL, ADAMTSL3
